Gene list: CPC007 A549 6H-BRD-K95196255-10.0
Species: Homo sapiens
Database: Enrichr library LINCS L1000 Chem Pert
Set type: genes differentially expressed after treatment with a drug or compound
Resource: https://clue.io/

Up-regulated or higher (134):
OGFRL1, CPD, ERAL1, KAZN, GRN, BIRC2, ERG, CCNB2, CLCNKB, IFT122, ADSS2, DLEC1, NOSIP, APOE, PCLAF, DBP, FAIM, RNH1, KCNJ5, SNCA, ASS1, ACVR1, DRD2, CDH3, CCNF,
NOTCH1, KIR2DS5, GP6, CACNA1G, NRXN2, PRR16, GAPDH, LIMS1, FEN1, PATJ, HS3ST3A1, NPHP4, ABCF2, COLGALT2, CD300A, CBLL1, SLC2A6, TCP11L1, ADCY2, BRAP, GJB5, CAST, BTBD3, GADD45B, ZMYM6,
FLJ42627, MPC2, CDH6, ANO10, CCDC144A, PROM1, CH25H, DCAF11, HNRNPA3, ASPH, EIF3M, ACAA2, C19orf53, RNASET2, RHOV, CHRNA9, GHR, EDDM3B, CA4, ABCA4, GUCY1B2, DOCK9, PPARG, CEP76, PKLR,
CPA2, UTP25, CYP2E1, PKP3, JPT2, CD3E, SLC14A2, AKT1, NPHP1, APBA1, CRELD2, TRIM13, CLDN15, DCHS2, AASS, ACKR1, ATXN10, APC2, PAX4, PTK2B, GUCY1B1, TOR1AIP1, TOX4, COL4A3, NKAPD1,
ARHGAP19, PLCE1, CDC42EP1, STIMATE, HDAC6, CAMTA1, NRF1, RAP1GAP, NR4A3, ZC3H7B, C5, TLCD3A, RFX5, EPS8L2, TMEM156, DKFZP434A062, ANK2, ADH5, GTF2H3, TANK, CDC25B, DPT, PLS1, SIRT3, FOXG1,
CDC27, ARG2, CPN2, CEP85, CAPN10, ING1, ADAMTS8, CDKN2D, INF2

Down-regulated or lower (66):
- ATP5MJ (ATP synthase membrane subunit j)
- PRB1 (proline rich protein BstNI subfamily 1)
- ENPP1 (ectonucleotide pyrophosphatase/phosphodiesterase 1)
- NFKBIE (NFKB inhibitor epsilon)
- TMEM230 (transmembrane protein 230)
- ATXN1 (ataxin 1)
- CLN5 (CLN5 lysosomal BMP synthase)
- ZC2HC1C (zinc finger C2HC-type containing 1C)
- TFDP1 (transcription factor Dp-1)
- ZNF862 (zinc finger protein 862)
- NENF (neudesin neurotrophic factor)
- ZSCAN2 (zinc finger and SCAN domain containing 2)
- MYL9 (myosin light chain 9)
- CDC14B (cell division cycle 14B)
- SZRD1 (SUZ RNA binding domain containing 1)
- CDC42 (cell division cycle 42)
- FERMT2 (FERM domain containing kindlin 2)
- EGFR (epidermal growth factor receptor)
- GRIN1 (glutamate ionotropic receptor NMDA type subunit 1)
- CCL19 (C-C motif chemokine ligand 19)
- TNFRSF4 (TNF receptor superfamily member 4)
- ANXA5 (annexin A5)
- SNTB2 (syntrophin beta 2)
- CCL8 (C-C motif chemokine ligand 8)
- DEGS1 (delta 4-desaturase, sphingolipid 1)
- SEC61A2 (SEC61 translocon subunit alpha 2)
- XBP1 (X-box binding protein 1)
- SGCB (sarcoglycan beta)
- PLEKHH3 (pleckstrin homology, MyTH4 and FERM domain containing H3)
- CCNC (cyclin C)
- HLA-DRA (major histocompatibility complex, class II, DR alpha)
- APMAP (adipocyte plasma membrane associated protein)
- ASXL2 (ASXL transcriptional regulator 2)
- DAXX (death domain associated protein)
- EPS8L1 (EPS8 signaling adaptor L1)
- CNIH1 (cornichon family member 1)
- CDK16 (cyclin dependent kinase 16)
- GFI1B (growth factor independent 1B transcriptional repressor)
- CHIC2 (cysteine rich hydrophobic domain 2)
- CD320 (CD320 molecule)
- CD86 (CD86 molecule)
- LSR (lipolysis stimulated lipoprotein receptor)
- FAM13A (family with sequence similarity 13 member A)
- STAT5B (signal transducer and activator of transcription 5B)
- CHD3 (chromodomain helicase DNA binding protein 3)
- INPP1 (inositol polyphosphate-1-phosphatase)
- EPHA3 (EPH receptor A3)
- HROB (homologous recombination factor with OB-fold)
- LPGAT1 (lysophosphatidylglycerol acyltransferase 1)
- ARF6 (ARF GTPase 6)
- RPN1 (ribophorin I)
- AK2 (adenylate kinase 2)
- EBAG9 (estrogen receptor binding site associated antigen 9)
- AJAP1 (adherens junctions associated protein 1)
- GTF2E2 (general transcription factor IIE subunit 2)
- CDKL5 (cyclin dependent kinase like 5)
- CACNA1I (calcium voltage-gated channel subunit alpha1 I)
- CTSE (cathepsin E)
- OXCT1 (3-oxoacid CoA-transferase 1)
- HCG4B (HLA complex group 4B)
- DNAJC4 (DnaJ heat shock protein family (Hsp40) member C4)
- ANKRD36BP2 (ankyrin repeat domain 36B pseudogene 2)
- ASB1 (ankyrin repeat and SOCS box containing 1)
- ERAP1 (endoplasmic reticulum aminopeptidase 1)
- DNASE1L1 (deoxyribonuclease 1 like 1)
- CALM1 (calmodulin 1)
